Organism: Homo sapiens
Source: Harmonizome dataset Tahoe Therapeutics Tahoe 100M Perturbation Atlas
Set type: drug perturbation
Association: gene-drug perturbation associations by differential expression of gene following drug perturbation
Measurement: gene expression by RNA-seq

Increased expression (100):
- VEGFA (vascular endothelial growth factor A)
- EEF2 (eukaryotic translation elongation factor 2)
- FN1 (fibronectin 1)
- MYH9 (myosin heavy chain 9)
- PABPC1 (poly(A) binding protein cytoplasmic 1)
- RACK1 (receptor for activated C kinase 1)
- SMAD3 (SMAD family member 3)
- ARRDC3 (arrestin domain containing 3)
- FLNA (filamin A)
- HIVEP2 (HIVEP zinc finger 2)
- RPL3 (ribosomal protein L3)
- YBX1 (Y-box binding protein 1)
- ATP13A3 (ATPase 13A3)
- CAMTA1 (calmodulin binding transcription activator 1)
- FNDC3B (fibronectin type III domain containing 3B)
- FTH1 (ferritin heavy chain 1)
- TNIP1 (TNFAIP3 interacting protein 1)
- ADAM17 (ADAM metallopeptidase domain 17)
- HNRNPA2B1 (heterogeneous nuclear ribonucleoprotein A2/B1)
- SPAG9 (sperm associated antigen 9)
- UBA6 (ubiquitin like modifier activating enzyme 6)
- TFG (trafficking from ER to golgi regulator)
- KLF7 (KLF transcription factor 7)
- RASA2 (RAS p21 protein activator 2)
- BNIP3L (BCL2 interacting protein 3 like)
- NAV2 (neuron navigator 2)
- CCNL1 (cyclin L1)
- HYOU1 (hypoxia up-regulated 1)
- UBR5 (ubiquitin protein ligase E3 component n-recognin 5)
- KMT2E (lysine methyltransferase 2E (inactive))
- HSP90AB1 (heat shock protein 90 alpha family class B member 1)
- MSN (moesin)
- ZFAND3 (zinc finger AN1-type containing 3)
- PGM3 (phosphoglucomutase 3)
- CABIN1 (calcineurin binding protein 1)
- TPM3 (tropomyosin 3)
- NUP58 (nucleoporin 58)
- DPYSL3 (dihydropyrimidinase like 3)
- HNRNPA1 (heterogeneous nuclear ribonucleoprotein A1)
- SOD2 (superoxide dismutase 2)
- KDM6A (lysine demethylase 6A)
- MIER1 (MIER1 transcriptional regulator)
- TSC22D2 (TSC22 domain family member 2)
- NFE2L1 (NFE2 like bZIP transcription factor 1)
- HNRNPDL (heterogeneous nuclear ribonucleoprotein D like)
- FOSL1 (FOS like 1, AP-1 transcription factor subunit)
- PCBP2 (poly(rC) binding protein 2)
- ZNF292 (zinc finger protein 292)
- YWHAQ (tyrosine 3-monooxygenase/tryptophan 5-monooxygenase activation protein theta)
- CSF1 (colony stimulating factor 1)
- RERE (arginine-glutamic acid dipeptide repeats)
- ADAM9 (ADAM metallopeptidase domain 9)
- AKT3 (AKT serine/threonine kinase 3)
- SF3B1 (splicing factor 3b subunit 1)
- STT3A (STT3 oligosaccharyltransferase complex catalytic subunit A)
- TNKS (tankyrase)
- RBFOX2 (RNA binding fox-1 homolog 2)
- TNS1 (tensin 1)
- ECT2 (epithelial cell transforming 2)
- MAST2 (microtubule associated serine/threonine kinase 2)
- CDH2 (cadherin 2)
- NCKAP1 (NCK associated protein 1)
- SPTBN1 (spectrin beta, non-erythrocytic 1)
- PSME4 (proteasome activator subunit 4)
- ITCH (itchy E3 ubiquitin protein ligase)
- EEF1A1 (eukaryotic translation elongation factor 1 alpha 1)
- SHB (SH2 domain containing adaptor protein B)
- FMNL2 (formin like 2)
- SZRD1 (SUZ RNA binding domain containing 1)
- MRTFA (myocardin related transcription factor A)
- AXL (AXL receptor tyrosine kinase)
- PLEC (plectin)
- VMP1 (vacuole membrane protein 1)
- SLC6A6 (solute carrier family 6 member 6)
- PPP1R18 (protein phosphatase 1 regulatory subunit 18)
- CASC3 (CASC3 exon junction complex subunit)
- EIF4G1 (eukaryotic translation initiation factor 4 gamma 1)
- RELCH (RAB11 binding and LisH domain, coiled-coil and HEAT repeat containing)
- MIDEAS (mitotic deacetylase associated SANT domain protein)
- PHC3 (polyhomeotic homolog 3)
- TAPBP (TAP binding protein)
- ELOVL5 (ELOVL fatty acid elongase 5)
- RNF145 (ring finger protein 145)
- TENT4A (terminal nucleotidyltransferase 4A)
- AP2M1 (adaptor related protein complex 2 subunit mu 1)
- NFYA (nuclear transcription factor Y subunit alpha)
- NOTCH2 (notch receptor 2)
- FXR1 (FMR1 autosomal homolog 1)
- SMAD5 (SMAD family member 5)
- KIF16B (kinesin family member 16B)
- NDEL1 (nudE neurodevelopment protein 1 like 1)
- CTNNB1 (catenin beta 1)
- HELZ (helicase with zinc finger)
- USP3 (ubiquitin specific peptidase 3)
- ICAM1 (intercellular adhesion molecule 1)
- DHX15 (DEAH-box helicase 15)
- FNBP1L (formin binding protein 1 like)
- CEMIP (cell migration inducing hyaluronidase 1)
- UAP1 (UDP-N-acetylglucosamine pyrophosphorylase 1)
- DCAF13 (DDB1 and CUL4 associated factor 13)

Decreased expression (100):
- COL1A1 (collagen type I alpha 1 chain)
- VIM (vimentin)
- TIMP3 (TIMP metallopeptidase inhibitor 3)
- HSP90B1 (heat shock protein 90 beta family member 1)
- HSPA5 (heat shock protein family A (Hsp70) member 5)
- COL1A2 (collagen type I alpha 2 chain)
- IER3 (immediate early response 3)
- GAPDH (glyceraldehyde-3-phosphate dehydrogenase)
- CDH13 (cadherin 13)
- TGFBI (transforming growth factor beta induced)
- TPM4 (tropomyosin 4)
- PLOD2 (procollagen-lysine,2-oxoglutarate 5-dioxygenase 2)
- CXCL8 (C-X-C motif chemokine ligand 8)
- TMSB10 (thymosin beta 10)
- COL6A3 (collagen type VI alpha 3 chain)
- FBN1 (fibrillin 1)
- COL5A1 (collagen type V alpha 1 chain)
- IGFBP3 (insulin like growth factor binding protein 3)
- ASPH (aspartate beta-hydroxylase)
- PSD3 (pleckstrin and Sec7 domain containing 3)
- ZBTB20 (zinc finger and BTB domain containing 20)
- TMEM158 (transmembrane protein 158)
- LOXL2 (lysyl oxidase like 2)
- STC1 (stanniocalcin 1)
- HLA-B (major histocompatibility complex, class I, B)
- AHNAK (AHNAK nucleoprotein)
- LIMS1 (LIM zinc finger domain containing 1)
- SPARC (secreted protein acidic and cysteine rich)
- SERPINE1 (serpin family E member 1)
- F3 (coagulation factor III, tissue factor)
- ADAMTS6 (ADAM metallopeptidase with thrombospondin type 1 motif 6)
- EXT1 (exostosin glycosyltransferase 1)
- ENO1 (enolase 1)
- NKAIN3 (sodium/potassium transporting ATPase interacting 3)
- CAVIN1 (caveolae associated protein 1)
- ACTG1 (actin gamma 1)
- RRBP1 (ribosome binding protein 1)
- TPT1 (tumor protein, translationally-controlled 1)
- CANX (calnexin)
- P4HA2 (prolyl 4-hydroxylase subunit alpha 2)
- MARCKS (myristoylated alanine rich protein kinase C substrate)
- LOX (lysyl oxidase)
- SEMA5A (semaphorin 5A)
- INHBA (inhibin subunit beta A)
- CLMP (CXADR like cell adhesion molecule)
- TM4SF1 (transmembrane 4 L six family member 1)
- DPYD (dihydropyrimidine dehydrogenase)
- GLIS3 (GLIS family zinc finger 3)
- TRPS1 (transcriptional repressor GATA binding 1)
- FTL (ferritin light chain)
- VCAN (versican)
- LMAN1 (lectin, mannose binding 1)
- GBE1 (1,4-alpha-glucan branching enzyme 1)
- RPS8 (ribosomal protein S8)
- COL6A2 (collagen type VI alpha 2 chain)
- COL3A1 (collagen type III alpha 1 chain)
- PTMA (prothymosin alpha)
- DCBLD2 (discoidin, CUB and LCCL domain containing 2)
- SERPINE2 (serpin family E member 2)
- MTDH (metadherin)
- CADM1 (cell adhesion molecule 1)
- ABI3BP (ABI family member 3 binding protein)
- NALF1 (NALCN channel auxiliary factor 1)
- ERRFI1 (ERBB receptor feedback inhibitor 1)
- ARL4C (ARF like GTPase 4C)
- S100A6 (S100 calcium binding protein A6)
- CALD1 (caldesmon 1)
- JARID2 (jumonji and AT-rich interaction domain containing 2)
- RPL35A (ribosomal protein L35a)
- LTBP1 (latent transforming growth factor beta binding protein 1)
- GNAS (GNAS complex locus)
- SDC2 (syndecan 2)
- SQSTM1 (sequestosome 1)
- CD44 (CD44 molecule (IN blood group))
- S100A10 (S100 calcium binding protein A10)
- COL7A1 (collagen type VII alpha 1 chain)
- EIF1 (eukaryotic translation initiation factor 1)
- KPNB1 (karyopherin subunit beta 1)
- RPS6 (ribosomal protein S6)
- TTC3 (tetratricopeptide repeat domain 3)
- ASAP1 (ArfGAP with SH3 domain, ankyrin repeat and PH domain 1)
- ZMYND8 (zinc finger MYND-type containing 8)
- IL6 (interleukin 6)
- MAP4 (microtubule associated protein 4)
- EGFR (epidermal growth factor receptor)
- RUNX1 (RUNX family transcription factor 1)
- OSMR (oncostatin M receptor)
- PGK1 (phosphoglycerate kinase 1)
- MAP1B (microtubule associated protein 1B)
- GOLGB1 (golgin B1)
- TMSB4X (thymosin beta 4 X-linked)
- RPS24 (ribosomal protein S24)
- YWHAZ (tyrosine 3-monooxygenase/tryptophan 5-monooxygenase activation protein zeta)
- GNB1 (G protein subunit beta 1)
- CALU (calumenin)
- ABCA1 (ATP binding cassette subfamily A member 1)
- ITPR1 (inositol 1,4,5-trisphosphate receptor type 1)
- SORBS2 (sorbin and SH3 domain containing 2)
- BTG1 (BTG anti-proliferation factor 1)
- SLC38A2 (solute carrier family 38 member 2)

Set: Citalopram (hydrobromide)_HS-578T
Citalopram (hydrobromide) perturbation in HS-578T cell line (Tahoe Therapeutics)
